Organism: Homo sapiens
Source: Enrichr library LINCS L1000 Chem Pert
Set type: genes differentially expressed after treatment with a drug or compound
Resource: https://clue.io/

Up-regulated or higher (98):
- HSP90B1 (heat shock protein 90 beta family member 1)
- MELK (maternal embryonic leucine zipper kinase)
- UBE2C (ubiquitin conjugating enzyme E2 C)
- CAP2 (cyclase associated actin cytoskeleton regulatory protein 2)
- ARID5B (AT-rich interaction domain 5B)
- KIF5C (kinesin family member 5C)
- C11orf71 (chromosome 11 open reading frame 71)
- GINS4 (GINS complex subunit 4)
- CDKN1B (cyclin dependent kinase inhibitor 1B)
- AGK (acylglycerol kinase)
- NOS3 (nitric oxide synthase 3)
- CMC2 (C-X9-C motif containing 2)
- RAB11FIP2 (RAB11 family interacting protein 2)
- CCDC59 (coiled-coil domain containing 59)
- NCR3 (natural cytotoxicity triggering receptor 3)
- BCL10 (BCL10 immune signaling adaptor)
- ABCA5 (ATP binding cassette subfamily A member 5)
- CLDN7 (claudin 7)
- REEP5 (receptor accessory protein 5)
- BTN2A2 (butyrophilin subfamily 2 member A2)
- ZNF91 (zinc finger protein 91)
- CCL25 (C-C motif chemokine ligand 25)
- CARMIL1 (capping protein regulator and myosin 1 linker 1)
- NPBWR2 (neuropeptides B and W receptor 2)
- MAP2K2 (mitogen-activated protein kinase kinase 2)
- MAP3K7 (mitogen-activated protein kinase kinase kinase 7)
- NTRK2 (neurotrophic receptor tyrosine kinase 2)
- BAP1 (BRCA1 associated deubiquitinase 1)
- FBL (fibrillarin rRNA 2'-O-methyltransferase)
- ATP5F1D (ATP synthase F1 subunit delta)
- NR2F6 (nuclear receptor subfamily 2 group F member 6)
- FBXL12 (F-box and leucine rich repeat protein 12)
- PSME4 (proteasome activator subunit 4)
- CALU (calumenin)
- BTBD3 (BTB domain containing 3)
- KRT12 (keratin 12)
- ITGB1 (integrin subunit beta 1)
- EZH2 (enhancer of zeste 2 polycomb repressive complex 2 subunit)
- NPM1 (nucleophosmin 1)
- DKFZP434A062 (uncharacterized LOC26102)
- CCDC25 (coiled-coil domain containing 25)
- PNLIPRP2 (pancreatic lipase related protein 2 (gene/pseudogene))
- CCHCR1 (coiled-coil alpha-helical rod protein 1)
- GYS1 (glycogen synthase 1)
- NPM3 (nucleophosmin/nucleoplasmin 3)
- DPM2 (dolichyl-phosphate mannosyltransferase subunit 2, regulatory)
- ZNF821 (zinc finger protein 821)
- ARMC1 (armadillo repeat containing 1)
- FAIM (Fas apoptotic inhibitory molecule)
- MTMR7 (myotubularin related protein 7)
- JPT2 (Jupiter microtubule associated homolog 2)
- BRS3 (bombesin receptor subtype 3)
- CCDC81 (coiled-coil domain containing 81)
- ZNF83 (zinc finger protein 83)
- CPNE6 (copine 6)
- HAUS5 (HAUS augmin like complex subunit 5)
- BBX (BBX high mobility group box domain containing)
- NBR1 (NBR1 autophagy cargo receptor)
- FZD1 (frizzled class receptor 1)
- ADH5 (alcohol dehydrogenase 5 (class III), chi polypeptide)
- ATP2C1 (ATPase secretory pathway Ca2+ transporting 1)
- DDX31 (DEAD-box helicase 31)
- GLO1 (glyoxalase I)
- CACNG4 (calcium voltage-gated channel auxiliary subunit gamma 4)
- GTF2H3 (general transcription factor IIH subunit 3)
- HERC6 (HECT and RLD domain containing E3 ubiquitin protein ligase family member 6)
- NOTCH1 (notch receptor 1)
- MEIS3P1 (Meis homeobox 3 pseudogene 1)
- ITGB3 (integrin subunit beta 3)
- RAD51C (RAD51 paralog C)
- UTP14A (UTP14A small subunit processome component)
- AMDHD2 (amidohydrolase domain containing 2)
- TMEM97 (transmembrane protein 97)
- CHMP4A (charged multivesicular body protein 4A)
- ATXN10 (ataxin 10)
- CACNG5 (calcium voltage-gated channel auxiliary subunit gamma 5)
- ZNF862 (zinc finger protein 862)
- ARHGAP28 (Rho GTPase activating protein 28)
- UBQLN2 (ubiquilin 2)
- PTK2B (protein tyrosine kinase 2 beta)
- ADAMTS7 (ADAM metallopeptidase with thrombospondin type 1 motif 7)
- DICER1 (dicer 1, ribonuclease III)
- PAX4 (paired box 4)
- HNF4G (hepatocyte nuclear factor 4 gamma)
- IGFBP1 (insulin like growth factor binding protein 1)
- ADRA2A (adrenoceptor alpha 2A)
- NR3C1 (nuclear receptor subfamily 3 group C member 1)
- ADCYAP1 (adenylate cyclase activating polypeptide 1)
- SMNDC1 (survival motor neuron domain containing 1)
- GFAP (glial fibrillary acidic protein)
- C5 (complement C5)
- COL1A1 (collagen type I alpha 1 chain)
- DSG2 (desmoglein 2)
- ATP11A (ATPase phospholipid transporting 11A)
- ACTG1 (actin gamma 1)
- FN1 (fibronectin 1)
- DERA (deoxyribose-phosphate aldolase)
- HSPH1 (heat shock protein family H (Hsp110) member 1)

Down-regulated or lower (68):
- ABCE1 (ATP binding cassette subfamily E member 1)
- ACAA1 (acetyl-CoA acyltransferase 1)
- ACOT7 (acyl-CoA thioesterase 7)
- ADI1 (acireductone dioxygenase 1)
- ADRA1A (adrenoceptor alpha 1A)
- ALPG (alkaline phosphatase, germ cell)
- AMIGO2 (adhesion molecule with Ig like domain 2)
- ANK1 (ankyrin 1)
- ANKRD10 (ankyrin repeat domain 10)
- ANO10 (anoctamin 10)
- AOX1 (aldehyde oxidase 1)
- APMAP (adipocyte plasma membrane associated protein)
- APOF (apolipoprotein F)
- ARHGAP33 (Rho GTPase activating protein 33)
- ASGR2 (asialoglycoprotein receptor 2)
- ATP6V0E1 (ATPase H+ transporting V0 subunit e1)
- B3GALT1 (beta-1,3-galactosyltransferase 1)
- BCAP29 (B cell receptor associated protein 29)
- C6orf62 (chromosome 6 open reading frame 62)
- CCDC40 (coiled-coil domain 40 molecular ruler complex subunit)
- CCL19 (C-C motif chemokine ligand 19)
- CCL22 (C-C motif chemokine ligand 22)
- CD4 (CD4 molecule)
- CD7 (CD7 molecule)
- CDC14B (cell division cycle 14B)
- CDC16 (cell division cycle 16)
- CDK16 (cyclin dependent kinase 16)
- CLSTN1 (calsyntenin 1)
- CMPK1 (cytidine/uridine monophosphate kinase 1)
- COL6A2 (collagen type VI alpha 2 chain)
- CPNE3 (copine 3)
- CRB1 (crumbs cell polarity complex component 1)
- DKK3 (dickkopf Wnt signaling pathway inhibitor 3)
- EID1 (EP300 interacting inhibitor of differentiation 1)
- ENPP1 (ectonucleotide pyrophosphatase/phosphodiesterase 1)
- ETF1 (eukaryotic translation termination factor 1)
- FEV (FEV transcription factor, ETS family member)
- FRMD4A (FERM domain containing 4A)
- HBB (hemoglobin subunit beta)
- HESX1 (HESX homeobox 1)
- HLA-DRA (major histocompatibility complex, class II, DR alpha)
- IGF2R (insulin like growth factor 2 receptor)
- IGFALS (insulin like growth factor binding protein acid labile subunit)
- IL16 (interleukin 16)
- IPO13 (importin 13)
- IREB2 (iron responsive element binding protein 2)
- KIF14 (kinesin family member 14)
- KIR3DL1 (killer cell immunoglobulin like receptor, three Ig domains and long cytoplasmic tail 1)
- LHCGR (luteinizing hormone/choriogonadotropin receptor)
- LINC01565 (long independently transcribed non-coding RNA 1565)
- LOC100508797
- NCK2 (NCK adaptor protein 2)
- NRSN2 (neurensin 2)
- NRTN (neurturin)
- OGFOD2 (2-oxoglutarate and iron dependent oxygenase domain containing 2)
- PDE4DIP (phosphodiesterase 4D interacting protein)
- PHC1 (polyhomeotic homolog 1)
- PIN1 (peptidylprolyl cis/trans isomerase, NIMA-interacting 1)
- PPP2R5D (protein phosphatase 2 regulatory subunit B'delta)
- RASA1 (RAS p21 protein activator 1)
- SNHG20 (small nucleolar RNA host gene 20)
- SNX6 (sorting nexin 6)
- SQSTM1 (sequestosome 1)
- STAT5B (signal transducer and activator of transcription 5B)
- TANC2 (tetratricopeptide repeat, ankyrin repeat and coiled-coil containing 2)
- TMEM230 (transmembrane protein 230)
- WASF3 (WASP family member 3)
- XBP1 (X-box binding protein 1)

Gene list: CPC006 MDST8 6H-menadione-10.0
